Set: AB-57-IZ37_1uM
Species: Homo sapiens
Database: Harmonizome dataset NIBR DRUG-seq U2OS MoA Box Gene Expression Profiles
Description: Dose=1uM (Novartis)
Set type: drug perturbation
Association: gene-drug perturbation associations by differential expression of gene following drug perturbation
Measurement: gene expression by RNA-seq

Increased expression (24):
- RPS29 (ribosomal protein S29)
- RPS23 (ribosomal protein S23)
- UQCRQ (ubiquinol-cytochrome c reductase complex III subunit VII)
- RPS17 (ribosomal protein S17)
- RPS12 (ribosomal protein S12)
- RPS27A (ribosomal protein S27a)
- RPL39 (ribosomal protein L39)
- LSM7 (LSM7 homolog, U6 small nuclear RNA and mRNA degradation associated)
- RPS13 (ribosomal protein S13)
- UQCR10 (ubiquinol-cytochrome c reductase, complex III subunit X)
- ATP5F1E (ATP synthase F1 subunit epsilon)
- FAU (FAU ubiquitin like and ribosomal protein S30 fusion)
- COX6C (cytochrome c oxidase subunit 6C)
- RPS21 (ribosomal protein S21)
- HINT1 (histidine triad nucleotide binding protein 1)
- RPA3 (replication protein A3)
- RPS27L (ribosomal protein S27 like)
- TXNDC17 (thioredoxin domain containing 17)
- RPL34 (ribosomal protein L34)
- COX7C (cytochrome c oxidase subunit 7C)
- RPS15A (ribosomal protein S15a)
- RPL27A (ribosomal protein L27a)
- RPS24 (ribosomal protein S24)
- RPLP2 (ribosomal protein lateral stalk subunit P2)

Decreased expression (8):
- FBXW9 (F-box and WD repeat domain containing 9)
- LRFN4 (leucine rich repeat and fibronectin type III domain containing 4)
- ETV4 (ETS variant transcription factor 4)
- PKM (pyruvate kinase M1/2)
- AMPD2 (adenosine monophosphate deaminase 2)
- MPZL1 (myelin protein zero like 1)
- TNRC6B (trinucleotide repeat containing adaptor 6B)
- EIF3B (eukaryotic translation initiation factor 3 subunit B)
